# CPC016 SKB 24H-coumestrol-10.0

Organism: Homo sapiens
Source: Enrichr library LINCS L1000 Chem Pert
Set type: genes differentially expressed after treatment with a drug or compound
Resource: https://clue.io/

Up-regulated or higher (28):
- ARID1A (AT-rich interaction domain 1A)
- AKR7A3 (aldo-keto reductase family 7 member A3)
- AKR1C1 (aldo-keto reductase family 1 member C1)
- ATP6V1D (ATPase H+ transporting V1 subunit D)
- AP3S2 (adaptor related protein complex 3 subunit sigma 2)
- HACL2 (2-hydroxyacyl-CoA lyase 2)
- EIF4B (eukaryotic translation initiation factor 4B)
- VIPAS39 (VPS33B interacting protein, apical-basolateral polarity regulator, spe-39 homolog)
- ART3 (ADP-ribosyltransferase 3 (inactive))
- HACD3 (3-hydroxyacyl-CoA dehydratase 3)
- DKC1 (dyskerin pseudouridine synthase 1)
- RFNG (RFNG O-fucosylpeptide 3-beta-N-acetylglucosaminyltransferase)
- COCH (cochlin)
- C1orf56 (chromosome 1 open reading frame 56)
- BABAM2 (BRISC and BRCA1 A complex member 2)
- ELF5 (E74 like ETS transcription factor 5)
- ANAPC5 (anaphase promoting complex subunit 5)
- AAK1 (AP2 associated kinase 1)
- APRT (adenine phosphoribosyltransferase)
- CBLB (Cbl proto-oncogene B)
- BCLAF1 (BCL2 associated transcription factor 1)
- ZNF862 (zinc finger protein 862)
- ADAMTS8 (ADAM metallopeptidase with thrombospondin type 1 motif 8)
- GNL3L (G protein nucleolar 3 like)
- NFIB (nuclear factor I B)
- DNTTIP2 (deoxynucleotidyltransferase terminal interacting protein 2)
- HIRA (histone cell cycle regulator)
- TCF20 (transcription factor 20)

Down-regulated or lower (42):
ABR ACAT2 ACTG1 ADAMTS8 AGPAT1 AKAP17A ALG12 ANK2 ARID4B ARSD BCL6 BTD CARD10 CARHSP1 CCHCR1 CLDN18 COPS7B COPS8 CPOX DHRS2 DNMT1 DPYSL4 FOXG1 GNAT1 GRM2
HMGCR HMOX1 IFNA2 LHCGR MAP2K7 MRPS16 MTDH NOTCH1 PIN1 RAB3GAP1 RAI14 SMARCA4 TAX1BP1 TPD52L2 WASHC4 XK ZNF586
